Gene list: Ranitidine-1500 mg/kg in CMC-Rat-Heart-3d
Species: Rattus norvegicus
Database: Enrichr library DrugMatrix
Set type: genes differentially expressed in rat or human cells and tissues after a compound
Resource: https://ntp.niehs.nih.gov/drugmatrix/

Up-regulated or higher (313):
Ghdc Slc4a1ap Gda Tarbp2 Decr1 Atp5po Hadhb Nr1d2 Pgm1 C19h1orf198 Pde4dip Klc1 Retsat Dapk1 Psme4 Rbpms Acat1 Slc25a3 Cox7b Nipsnap1 Eif5 Srsf11 Casq2 Bhlhe41 Adamts9
F3 Wbp1l Akt2 Pxdn Tns1 Slc7a6 Gpr21 Pttg1ip Phldb1 Cmbl Stat3 Hprt1 Xirp1 Acta2 Loxl1 Cox8b Psme2 Myl3 Rpl29 Per1 Sparcl1 Plekhf1 Mrps5 Penk Tob2
Ccl2 Popdc2 Map2k1 Pabir1 Bag3 Mgp Sult1a1 Tnni3 Zfp36 Rhoc Sertad1 Acadl Klf9 Ptp4a3 Kdelr2 Cnn1 Lrg1 Postn Chchd3 Npm1 Rapgef5 Hmgb1 Card19 Hadh Atp5mf
Cyp4b1 B3galnt1 Acadm Mmp2 Lmod2 Ivns1abp Hhatl Prkar1a Tomm20 Adra1b Gclm Pth2r Clic5 Calm2 Fam107a Htra1 Katnbl1 Fyttd1 Alas1 Anxa5 Abra Dot1l Hypk Pecam1 Sparc
Fos Arl6ip5 Tsc22d3 Vps25 Cyb561 Vps51 Lgals1 Calm3 P4hb Tnfsf12 Cavin3 Pdlim4 Gatad2b Med1 Ramp2 Fhl1 Trim72 Tagln2 Ccng1 Lcp1 Anpep Babam2 Acta1 Ifrd1 Rpsa
Lyve1 Ckm Usp2 Adamtsl4 Dusp2 Arf5 Rps17 Nop53 Atp5f1c Ewsr1 Lrpprc Rrp7a Herpud1 Itgb1 Gsta2 Fabp4 Myh9 Sesn1 Ndufa3 Ybx1 Pecr Septin2 Id1 Fh Tagln
Pld2 Rps6 Cox17 Sod2 Adora3 Glod5 Abca2 Aifm1 Pck1 Tsc22d1 Arrdc2 Cpt2 Sdcbp Banf1 Plat Vegfa Rps3a Srsf5 Eln Sln Ccl5 Tcp11l2 Ap2m1 Lmcd1 Pdk2
Cycs Inhbe Idh3a Lum Mif Adamts1 Rps11 Enc1 Fahd2a Plbd1 Cryab Adprhl1 Cd63 Apol9a Hspa8 Retreg1 Anxa2 Coq7 Fmc1 Resf1 Slc25a4 Plcd1 Dram2 Hspb7 Ehd2
Gnai3 Xdh Nrep Ppp1cb Kcna2 Dab2ip Ece1 Cebpd Rrad Tpm1 Tpt1 Fgf9 Tgm2 Rpl6 Timp2 Eif2s1 Timp4 Esd Apoo Cox6a2 Atp1b1 Hipk1 Prdx1 Depp1 Etfb
Lgals3 Jup Ifngr1 Tnfrsf12a Qki Vdac3 LOC100910973 Hspb8 Gadd45a Csrp3 Eif4ebp1 Mxd4 Ndufa5 Folr1 Foxa3 Tbca Psmb4 Park7 Capn15 Ldhb Slc2a4 Bsg Cfl1 Fkbp1a Aoc3
Perp Id3 Pkp2 Mybpc3 Ctsd Sars1 Ndufb7 Cnn3 Eci3 Csrp1 Akr1b1 Ndufa10l1 Ccdc80 Capg Ptpa Hmox1 Pola2 Cox5a Pdlim3 Gstp1 Lamp1 Gfpt2 Tmem65 P2rx5 Hmga2
Slc25a30 Nlgn2 Col6a3 Col6a1 Use1 Fkbp5 Wdr83os Ucp2 Reck Psma2 Vdac2 Myh11 Col5a1 Psmd11 Pdk4 Anxa1 Dusp11 Stmn1 Atf3 Glul Acsl1 Cct2 Pef1 Ccn2 Snrpb
Ccn3 Rpl32 Gdi2 Tpm4 S100a4 Flna Pnpla2 Serpini2 Tmod1 Rbm10 Nt5e Tmem252 Atp5f1a

Down-regulated or lower (287):
Abhd14b, Acaa2, Acss2, Actn2, Actr10, Acyp1, Agl, Alas2, Alox15, Amfr, Ankmy2, Ankrd10, Araf, Arhgap21, Arl2bp, Atp5mc1, Atp5mc3, Bcas2, Bckdhb, Bmal1, Bnip3l, Bpgm, Bri3, Brpf1, Btbd1,
Btf3, C13h1orf115, C1qa, Ca14, Ca2, Ca3, Cacna2d1, Cbr4, Cbx6, Ccl6, Ccnd2, Ccni, Cd1d1, Cd36, Cdc50a, Chpt1, Churc1, Ciapin1, Cidea, Cisd1, Clic2, Clk4, Clu, Coa5, Col4a1,
Cops9, Cox10, Cox18, Cox7a2l, Csde1, Cul3, Cxxc5, Daam1, Ddi2, Ddx27, Dhrs1, Dhrs11, Dlat, Dlc1, Dlg1, Dmac1, Dnaaf9, Dnajc15, Dnpep, Doc2g, Dyrk2, Echs1, Eef2, Egln1, Egln3,
Eif4a1, Fbln5, Fhl2, Fitm1, Fth1, Fundc1, G0s2, Gja1, Gnb1, Gpc1, Gpx3, Grn, Hacd2, Hbs1l, Hcfc1r1, Hltf, Hmgn3, Hopx, Hspa5, Hspe1, Ibsp, Idh3g, Ift81, Igfbp5, Immt,
Irx4, Isca1, Itgb1bp2, Ivd, Kcnj8, Kcnt1, Kdelr1, Kgd4, Klf4, Kmt2b, Kmt5a, Larp4b, Ldaf1, Ldb3, Ldha, Lman1, LOC100125365, LOC685548, LOC690109, Lsm5, Ltbp4, Luc7l2, Maf1, Mavs, Mdh1,
Mdh2, Me3, Med25, Mef2a, Mfn2, Miga2, Mims1, Mknk1, Mob4, Morc3, Mpc1, Mpp1, Mrfap1, Mrpl10, Mrpl11, Mrpl16, Mrpl28, Mrps12, Mrps16, Mrps24, Mrps7, Mtarc2, Mtss1, Myadm, Myadml2,
Mylk3, Nap1l4, Napa, Ndufb10, Ndufb11, Ndufb2, Ndufb5, Ndufb8, Ndufv2, Nedd8, Nexn, Nid2, Nit1, Nnat, Nnt, Nptn, Ntmt1, Otud4, Pacsin2, Palm2akap2, Pcbp1, Pdk1, Pfdn5, Pgam1, Pgk1,
Pitpnb, Pkdcc, Pkig, Plin3, Plpp3, Pmvk, Pnrc1, Pole4, Popdc1, Ppif, Ppm1a, Ppp1ca, Ppp1r14c, Ppp1r3c, Ppp1r9b, Ppp2ca, Prdx2, Prp2, Prph, Psma6, Psmc1, Psmd6, Psme1, Ptgr2, Ptpn11,
Pts, Pyroxd2, Rab3a, Rack1, Rbis, Rbpms2, Rcan2, Rere, Rev3l, RGD1561181, Rhot1, Rnf10, Rnf114, Rnpep, Rpl10a, Rpl12, Rpl23, Rpl39, Rps15, Rps19, Rps20, Rsad2, S100a16, Sar1b, Scn7a,
Scp2, Sdhb, Sdhd, Selenof, Sema6a, Serping1, Sert1, Sf3b2, Sh3bgr, Shmt2, Sirt5, Slc38a2, Smad5, Smap2, Smpd1, Snrnp27, Sorbs1, Sox4, Spink8, Sptbn1, St3gal6, Sub1, Dst, Swi5, Sypl1,
Tigar, Timm10, Timm13, Timm17a, Tjp1, Tmcc2, Tmem126a, Tmem147, Tmem14c, Tmem256, Tmem38a, Tmem82, Tmpo, Tnpo3, Tpd52l1, Tpm2, Tppp3, Tsen34, Tspan3, Tubb4b, Txnip, Ube2j2, Ube2z, Ubl3, Ucp1,
Uhrf2, Uqcrc2, Uqcrh, Urod, Usp47, Vps29, Xpo7, Ybx3, Yju2b, Ywhah, Zfp330, Zfp36l1
